Organism: Homo sapiens
Source: Harmonizome dataset CMAP Signatures of Differentially Expressed Genes for Small Molecules
Set type: small molecule perturbation
Association: gene-small molecule associations by differential expression of gene following small molecule perturbation
Measurement: gene expression by microarray

Increased expression (100):
MLH3, SBF1, GPR143, CREB5, FHL1, POFUT1, EPHA1, COX6A2, LEFTY1, CABIN1, CHRM3, OSBPL10, LPL, IFIT1, FZD9, RALGDS, TAS2R1, SERHL2, ZNF747, HYI, USH1C, PLEKHG6, ARSD, TTLL3, KLHL35,
KLF15, APBA2, SGCD, ZSCAN26, CORO2B, CST6, CASP9, TNFRSF17, SNX1, PIPOX, PPM1F, IZUMO4, SDHD, LRP12, TSHB, PAX3, SEMG1, GSTA4, WWP2, TMEM63A, SPACA1, XRCC6, TLE1, ZNF749, DCLK1,
PDE12, GNMT, IRS2, ZNF862, PTGIS, MAS1, NPHS1, E2F4, EVC, LOC392555, NF2, HERC3, SPAG16, CEACAM6, PER2, SPTBN5, PAOX, ANGPTL2, MAPKAPK2, DST, AKR1C1, DHODH, LRRFIP1, SMARCD3, UPK2,
CLGN, PIK3IP1, FYN, GRB10, DOCK3, DSC2, BICDL1, SRSF1, FBXL6, MET, LARP7, CSH1, CEP164, TRIP11, MTRF1L, PDE3A, MMP13, ISL1, PIGC, CSF1R, GAS7, VARS1, NR2E3, TRIO, SLC2A9

Decreased expression (100):
- ALPK1 (alpha kinase 1)
- ANKRD13C-DT (ANKRD13C divergent transcript)
- ANKRD36B (ankyrin repeat domain 36B)
- ARHGEF16 (Rho guanine nucleotide exchange factor 16)
- ARMC7 (armadillo repeat containing 7)
- BAK1 (BCL2 antagonist/killer 1)
- BBC3 (BCL2 binding component 3)
- BPGM (bisphosphoglycerate mutase)
- BTF3P12 (basic transcription factor 3 pseudogene 12)
- C1orf115 (chromosome 1 open reading frame 115)
- CASD1 (CAS1 domain sialic acid O acetyltransferase 1)
- CBX4 (chromobox 4)
- CCT6B (chaperonin containing TCP1 subunit 6B)
- CEBPA (CCAAT enhancer binding protein alpha)
- CHPF (chondroitin polymerizing factor)
- CXADR (CXADR cell adhesion molecule)
- DGCR11 (DiGeorge syndrome critical region gene 11)
- DNAJC17 (DnaJ heat shock protein family (Hsp40) member C17)
- DYRK4 (dual specificity tyrosine phosphorylation regulated kinase 4)
- EFNA3 (ephrin A3)
- ELSPBP1 (epididymal sperm binding protein 1)
- ETAA1 (ETAA1 activator of ATR kinase)
- FAM131A (family with sequence similarity 131 member A)
- FBXO22 (F-box protein 22)
- FCHSD2 (FCH and double SH3 domains 2)
- FGGY (FGGY carbohydrate kinase domain containing)
- FLCN (folliculin)
- GABPA (GA binding protein transcription factor subunit alpha)
- GALNT14 (polypeptide N-acetylgalactosaminyltransferase 14)
- GINS4 (GINS complex subunit 4)
- GNB1L (G protein subunit beta 1 like)
- GTF2A1 (general transcription factor IIA subunit 1)
- H2AC13 (H2A clustered histone 13)
- H4C4 (H4 clustered histone 4)
- HIRA (histone cell cycle regulator)
- HMOX1 (heme oxygenase 1)
- HS3ST3A1 (heparan sulfate-glucosamine 3-sulfotransferase 3A1)
- HSD17B11 (hydroxysteroid 17-beta dehydrogenase 11)
- ITPKB (inositol-trisphosphate 3-kinase B)
- KCTD7 (potassium channel tetramerization domain containing 7)
- KIAA0894
- KIZ (kizuna centrosomal protein)
- KLHL26 (kelch like family member 26)
- LAMA3 (laminin subunit alpha 3)
- LCP1 (lymphocyte cytosolic protein 1)
- LHFPL2 (LHFPL tetraspan subfamily member 2)
- LMO2 (LIM domain only 2)
- LRFN3 (leucine rich repeat and fibronectin type III domain containing 3)
- LRP2 (LDL receptor related protein 2)
- MBTPS2 (membrane bound transcription factor peptidase, site 2)
- MED22 (mediator complex subunit 22)
- MOCS3 (molybdenum cofactor synthesis 3)
- MRNIP (MRN complex interacting protein)
- NABP2 (nucleic acid binding protein 2)
- NCAPH (non-SMC condensin I complex subunit H)
- NECAB3 (N-terminal EF-hand calcium binding protein 3)
- NLRX1 (NLR family member X1)
- NPL (N-acetylneuraminate pyruvate lyase)
- NUP42 (nucleoporin 42)
- ONECUT2 (one cut homeobox 2)
- OR7E47P (olfactory receptor family 7 subfamily E member 47 pseudogene)
- OTUD3 (OTU deubiquitinase 3)
- PACSIN3 (protein kinase C and casein kinase substrate in neurons 3)
- PCBP4 (poly(rC) binding protein 4)
- PCNX4 (pecanex 4)
- PEX11A (peroxisomal biogenesis factor 11 alpha)
- PGP (phosphoglycolate phosphatase)
- PHLDA3 (pleckstrin homology like domain family A member 3)
- PIGL (phosphatidylinositol glycan anchor biosynthesis class L)
- PKN1 (protein kinase N1)
- PRSS8 (serine protease 8)
- PSKH1 (protein serine kinase H1)
- RANGRF (RAN guanine nucleotide release factor)
- RNF122 (ring finger protein 122)
- SCHIP1 (schwannomin interacting protein 1)
- SLC16A10 (solute carrier family 16 member 10)
- SLC3A1 (solute carrier family 3 member 1)
- SMIM14 (small integral membrane protein 14)
- SP140L (SP140 like nuclear body protein)
- SUSD6 (sushi domain containing 6)
- TCTA (T cell leukemia translocation altered)
- TESK2 (testis associated actin remodelling kinase 2)
- TRMU (tRNA mitochondrial 2-thiouridylase)
- TXLNA (taxilin alpha)
- UAP1L1 (UDP-N-acetylglucosamine pyrophosphorylase 1 like 1)
- UBQLN4 (ubiquilin 4)
- UROS (uroporphyrinogen III synthase)
- USP18 (ubiquitin specific peptidase 18)
- VPS11 (VPS11 core subunit of CORVET and HOPS complexes)
- WDR19 (WD repeat domain 19)
- ZC3H12A (zinc finger CCCH-type containing 12A)
- ZNF141 (zinc finger protein 141)
- ZNF219 (zinc finger protein 219)
- ZNF248 (zinc finger protein 248)
- ZNF350 (zinc finger protein 350)
- ZNF365 (zinc finger protein 365)
- ZNF480 (zinc finger protein 480)
- ZNF586 (zinc finger protein 586)
- ZNF652 (zinc finger protein 652)
- ZNHIT2 (zinc finger HIT-type containing 2)

Gene list: lisinopril-5504
